CRCGN015_HEPG2_48H:E03
Homo sapiens, Harmonizome dataset Carcinogenome Chemical Perturbation Carcinogenicity Signatures

tin (ii) chloride 11.11 um perturbation at 48 h in HEPG2 (Carcinogenome)

Set type: small molecule perturbation
Association: gene-small molecule perturbation associations by differential expression of gene following small molecule perturbation
Measurement: gene expression by L1000 assay

Increased expression (9):
C2CD2, BAD, DENND2D, EPHB2, SNX11, TRMT112, AKT1, FHL2, NUDT9

Decreased expression (3):
- S100P (S100 calcium binding protein P)
- NAP1L3 (nucleosome assembly protein 1 like 3)
- ID2 (inhibitor of DNA binding 2)
